# Clinical-Grade Neural Derived Es GSE135538 1

Organism: Homo sapiens
Source: Enrichr library RNAseq Automatic GEO Signatures Human
Set type: genes differentially expressed between conditions of a GEO RNA-seq study

Up-regulated or higher (250):
ABCA7, ABCC8, AC254995.1, ACBD4, ACSS1, ADD2, AGAP2, AGAP7P, AGO4, AGRN, AL109927.1, AL589743.1, AMY2B, AP1G2, AP3B2, ATG16L2, B3GNT9, B4GALNT1, BEND7, BP-21264C1.1, BTBD8, CA14, CACNB4, CADM3, CAMK4,
CAMSAP3, CAT, CCDC180, CCDC91, CDC14B, CELF3, CES3, CHRNB2, CLIP3, CLSTN3, COCH, CPAMD8, CROCCP2, CSPG4P10, CTC1, CUL9, CYBRD1, DACH1, DCHS2, DENND6B, DIS3L, DLL4, DNAH10OS, DNASE2, DSC2,
DSG2, DTX3, DTX4, EBF4, ECI1, EDNRB, EFNA3, ELAVL3, ENO2, ERV3-1, F8A3, FAM111A, FAM161A, FAM227A, FBLN7, FBN3, FGD3, FGF23, FN3K, FNDC5, FOLH1, FSIP2, GALNT16, GAPDHP21, GCA,
GLB1L2, GLUD2, GOLGA2P5, GOLGA2P7, GOLGA6L5P, GSDME, GSTM4, GSTT1, GTF2IP13, GTF2IRD2, HAUS6P3, HCN1, HES4, HID1, HLA-A, HOOK2, HS3ST3A1, HSD17B7P2, ICA1L, IMPACT, INSM1, KB-226F1.4, KCNC1, KCNH8, KCNN1,
KCNT2, KIF1A, KIF5A, KISS1R, LAMA5, LASP1NB, LETMD1, LINC00680, LINC02210, LRRC37A, LTBP3, LTBP4, LXN, LY6G5C, MAGEA3, MAGEE1, MAPK8IP2, MAST1, MLLT6, MRPS18AP1, MTRNR2L10, MTRNR2L11, MTRNR2L6, MTRNR2L8, NBEAL2,
NBPF3, NCAN, NDNF, NEUROD1, NEUROG2, NINL, NPEPL1, NRG3, NTN1, OCLN, OR4A16, OR7D2, PALM, PASK, PCDHA11, PCDHA6, PCDHB11, PDE1A, PKD1P1, PKD1P5, PKD1P6, PLCD1, PLEKHA2, PLEKHH1, PLEKHH2,
PLIN5, PLPPR3, POTEC, POU3F4, PROS1, PTBP2, RASD1, RHBDL3, RIGI, RNASEH2B, RNF220, RP11-1070B7.1, RP11-1070B7.2, RP11-1070B7.3, RP11-119F19.4, RP11-124L9.2, RP11-1305N21.3, RP11-1415C14.4, RP11-195E2.1, RP11-216N14.5, RP11-241F15.1, RP11-241F15.10, RP11-259G18.2, RP11-291L22.9, RP11-345P4.6,
RP11-34P13.15, RP11-350D17.3, RP11-466H18.1, RP11-497H16.7, RP11-497H16.8, RP11-848G14.5, RPL13P12, RPL9, RPS6KL1, RUNX1T1, RWDD2B, SCAMP5, SCN3A, SEMA4F, SEMA6B, SEMA6C, SGSM2, SHISA3, SIRAL2, SLC22A5, SNX22, SP8, SPARCL1, ST18, STAT2,
SYCP2L, TBC1D32, TMEM151B, TMEM178B, TOP3BP1, TP53I11, TPD52, TRIM36, TRIM4, TRIM48, TTBK1, TUBB4A, VSIG10, WDR86, WHRN, WIPF3, WNT7A, ZBTB8B, ZC3HAV1, ZDHHC15, ZFP36L1, ZFP82, ZNF10, ZNF117, ZNF22,
ZNF229, ZNF266, ZNF382, ZNF391, ZNF415, ZNF440, ZNF441, ZNF486, ZNF491, ZNF493, ZNF514, ZNF518A, ZNF529, ZNF558, ZNF559-ZNF177, ZNF594, ZNF677, ZNF702P, ZNF717, ZNF737, ZNF788P, ZNF793, ZNF808, ZNF93, ZXDA

Down-regulated or lower (250):
A2M, ABCB4, ABCE1, AC005307.3, AC011043.1, AC145212.1, AC145212.2, AC255093.2, ACOT1, ACOT9, ADAMTS9, ADGRL4, AHRR, AIFM1, ANXA6, AP000350.10, ARAP3, ARHGAP31, ARHGAP6, ARMCX1, ATP6AP2, BACE2, BEX3, BFSP1, C14orf39,
CASK, CBR1, CCDC80, CD82, CD99L2, CDC42EP5, CDK6, CDKN2A, CEBPZOS, CETN2, CHST14, CNTNAP2, CNTNAP3, CNTNAP3B, COL1A2, COL3A1, CP, CPNE8, CTSO, CYBA, CYTL1, DDB2, DDX21, DIRAS2, DLC1,
DLG2, DNAH9, DNAJC15, DOK5, DPPA4, DRC4, DTNA, DUSP26, EFNB1, EIF1AX, EIF2S2, EIF4A2, EMD, EOLA2, ERCC6L, FAM216A, FBXO17, FGF12, FLNA, FRG1BP, FRG1CP, FUNDC1, FZD10, FZD6, GATD3,
GDF10, GPSM3, GPX7, GRAMD2B, GULP1, H1-0, HAUS7, HCCS, HERC2P3, HLA-DMA, HLA-DMB, HOXA2, HOXB2, HOXB3, HPRT1, HPS1, HSD17B10, HTATSF1, HYOU1, IDH3G, IFI16, IFRD1, IGFBP3, IGFBP4, IL13RA1,
INPP5F, ITGB1, ITPR3, ITPRID2, ITPRIPL1, KCNK5, KCTD10, KDM5C, KLHDC8B, KLHL4, KRT8, LAGE3, LAMC1, LAMC3, LGI1, LGI2, LIFR, LIMCH1, LIPA, LRRC61, LRRN3, LY6E, MAP10, MAP4K3, MBTPS2,
ME2, MED14, MMGT1, MMP2, MOSPD2, MPP1, MRI1, MSX2, MTM1, MTMR1, MTSS1, MYD88, NBDY, NEFH, NEFM, NHSL2, NPTX2, NQO1, NRP2, NSD1, OTUD5, PAPPA, PARP14, PCDH20, PCDHB5,
PCDHGA10, PCDHGB4, PCSK6, PDHA1, PDZD2, PGF, PGK1, PIEZO2, PIK3CB, PIP5K1B, PLD5, PNMA6B, PNPLA4, PNPO, POMZP3, PPARGC1B, PPP1R16B, PPP1R1A, PPP1R3B, PRDX4, PRRX1, PRTFDC1, PSMD5, PTN, PTPRM,
PTX3, PUM3, PWP2, PYROXD2, RAB32, RAB33A, RADX, RASL11B, RBMS1, RBMX2, RGL1, RGS3, RHOJ, RIOX1, RIPOR2, RP11-475I24.9, RP11-603B24.1, RP11-974F13.1, RP2, RPL10, RPL9P8, S1PR3, SDC2, SH3KBP1, SH3PXD2A,
SHC1, SLC35A2, SLC7A8, SLFN12, SNCG, SORBS2, SPARC, STAT6, STOM, STS, TCEAL4, TCEAL7, TCEAL8, TCEAL9, TENM2, TESMIN, TEX30, THBS1, THBS2, TMEM178A, TMSB4X, TNFRSF10D, TNFRSF11B, TNIK, TRIM62,
TRPV3, TUBA1C, TWIST2, UBB, UBQLN2, UNC13A, UNC5B, UNC5C, VAT1L, VMA21, WDR44, WNT4, WSCD2, WWC3, XKR8, XXBAC-BCX105D18.9, ZBED10P, ZDHHC9, ZIC2, ZIC5, ZMAT4, ZNF185, ZNF275, ZNF502, ZNF667

Study: GSE135538
